Set: PATZ1
Species: Homo sapiens
Database: Harmonizome dataset CM4AI KOLF21J CRISPRi Gene Perturbation Atlas
Description: POZ (BTB) and AT hook containing zinc finger 1. The protein encoded by this gene contains an A-T hook DNA binding motif which usually binds to other DNA binding structures to play an important role in chromatin modeling and transcription regulation. Its Poz domain is thought to function as a site for protein-protein interaction and is required for transcriptional repression, and the zinc-fingers comprise the DNA binding domain. Since the encoded protein has typical features of a transcription factor, it is postulated to be a repressor of gene expression. In small round cell sarcoma, this gene is fused to EWS by a small inversion of 22q, then the hybrid is thought to be translocated (t(1;22)(p36.1;q12). The rearrangement of chromosome 22 involves intron 8 of EWS and exon 1 of this gene creating a chimeric sequence containing the transactivation domain of EWS fused to zinc finger domain of this protein. This is a distinct example of an intra-chromosomal rearrangement of chromosome 22. Four alternatively spliced transcript variants are described for this gene. [provided by RefSeq, Jul 2008] (NCBI Entrez Gene Database, 23598)
Set type: gene perturbation
Association: gene-gene perturbation associations by differential expression of gene A following perturbation of gene B
Measurement: gene expression by RNA-seq

Increased expression (244):
KLHL1, OR2A12, MAPK11, ADAMTS18, CARD9, KMO, ABCA9, PTGFR, KRT86, GOLGA6L4, PNMA5, CELF6, CXCR2, JSRP1, PRELP, IL12A, KCNF1, ACTL10, BBS5, DNAAF1, PRR29, ROS1, COL15A1, NYAP2, GALP,
DNAH1, PGR, FGR, NDST4, FGF9, FABP1, PCDHB1, BTC, KIAA1755, RNASE9, RNASE6, PPBP, CABP4, ANKRD22, PAX8, CD19, SMIM9, SP6, TNS4, TDRD6, CRX, C1orf141, CRIP1, THEM5, TCAF2,
SSTR5, PAX3, AADACL3, CDKN2B, NPIPA8, PLCH2, RASSF10, ATOH1, GALR2, BSND, CIMIP2A, ANGPTL8, H1-6, IRAG2, SELP, PNLIPRP3, SPI1, HTRA4, SRGN, DRC11L, MINAR2, CIROP, CIMIP4, ERLN, TBC1D3I,
PRRT1B, IHO1, CFAP107, GARIN6, ELOA2, FLACC1, SLC22A8, LTF, COX8C, NCBP2L, PLEKHG7, CRYAB, CD274, SMIM38, HTR6, SLC6A1, MAP3K7CL, USP26, NKX2-6, NXPE2, SHC4, UTS2, GJD2, SPDYC, RASAL3,
AMY2A, MIP, MYH13, OR8D4, SERPINA11, PSD2, ERMN, WFDC9, NPFFR1, NIPAL4, MEFV, TREH, PSKH2, EMP1, CRHR1, EVPLL, WFDC8, KLHL41, SMIM23, CLEC7A, DCAF12L2, ITGBL1, KRTAP5-10, CNTF, NOG,
OPRK1, KCNS1, C11orf97, COMP, TEX19, CYP26B1, MSMP, KCNA5, ADAM18, CCDC70, SMPD3, ADRA2A, GOLGA8K, GOLGA8R, SIDT1, LRRC25, DCT, IDI2, FAM135B, KLK3, CWH43, PRR35, ITGA10, OCM, ITGB3,
AGAP2, PRSS33, CFB, CARNS1, PRRX1, MT1A, NUTM2A, SLC7A4, GCSAML, GLT6D1, PPEF2, ANGPTL5, SLC34A3, AMER2, LAMP2, PHOX2A, POTEF, ASCL3, CACNG3, OR13A1, OR4D10, MT1M, C9orf50, PRSS54, PRSS55,
LBHD1, STK11, LINC02560, CLMP, CHCHD1, ZPR1, UCHL1, FBXW4, PDE1B, TULP2, SSH1, PPARG, SPDYE21, PPIL6, GHRL, XKR9, POLD1, ARID5B, TMEM167A, TMEM86B, KCTD4, ILDR2, PRCD, DCTN1, CIBAR1,
SOX4, GFRA3, PDE5A, OIT3, CXCL5, RNF126, CARF, PPP6R3, TMEM132A, ATPSCKMT, ATG2B, THY1, MIF4GD, ZNG1B, HTR4, SLC23A3, VCX3A, FKBP9, SPSB3, TOP6BL, SYT14, TMTC2, PLLP, MRPS14, CSDE1,
TBC1D22A, CITED4, HAGHL, GMEB2, LRRC7, LRRIQ1, GRID2IP, DMAC1, BEX3, NCBP1, HTR1D, METRNL, COX20, ZMYM3, ADSS1, CNN1, CD79B, DHDH, TIRAP

Decreased expression (116):
- NBPF8 (NBPF member 8)
- SLC23A1 (solute carrier family 23 member 1)
- NFAM1 (NFAT activating protein with ITAM motif 1)
- TSGA13 (testis specific 13)
- BNC1 (basonuclin zinc finger protein 1)
- TXLNB (taxilin beta)
- GPR75 (G protein-coupled receptor 75)
- BTNL8 (butyrophilin like 8)
- FOXD1 (forkhead box D1)
- C2orf72 (chromosome 2 open reading frame 72)
- PRSS50 (serine protease 50)
- BRME1 (break repair meiotic recombinase recruitment factor 1)
- SERF1A (small EDRK-rich factor 1A)
- PODNL1 (podocan like 1)
- PAQR6 (progestin and adipoQ receptor family member 6)
- ACTR3C (actin related protein 3C)
- MYOZ1 (myozenin 1)
- POPDC2 (popeye domain cAMP effector 2)
- MYL7 (myosin light chain 7)
- MAMLD1 (mastermind like domain containing 1)
- GDPD3 (glycerophosphodiester phosphodiesterase domain containing 3)
- OTP (orthopedia homeobox)
- LGALS14 (galectin 14)
- FLRT3 (fibronectin leucine rich transmembrane protein 3)
- TM4SF19 (transmembrane 4 L six family member 19)
- LRTM3 (leucine rich repeat transmembrane protein 3)
- EPGN (epithelial mitogen)
- WDR64 (WD repeat domain 64)
- OVOL1 (ovo like transcriptional repressor 1)
- CER1 (cerberus 1, DAN family BMP antagonist)
- SLC2A2 (solute carrier family 2 member 2)
- GABRR1 (gamma-aminobutyric acid type A receptor subunit rho1)
- ACSL5 (acyl-CoA synthetase long chain family member 5)
- COL17A1 (collagen type XVII alpha 1 chain)
- CALCA (calcitonin related polypeptide alpha)
- SH3TC2 (SH3 domain and tetratricopeptide repeats 2)
- SPMIP4 (sperm microtubule inner protein 4)
- PLA2G4B (phospholipase A2 group IVB)
- MCUR1 (mitochondrial calcium uniporter regulator 1)
- PSKH1 (protein serine kinase H1)
- RTL8C (retrotransposon Gag like 8C)
- CHN2 (chimerin 2)
- SDHAF4 (succinate dehydrogenase complex assembly factor 4)
- LMBR1 (limb development membrane protein 1)
- PPP2R2D (protein phosphatase 2 regulatory subunit Bdelta)
- MPZ (myelin protein zero)
- PLCB4 (phospholipase C beta 4)
- MORN2 (MORN repeat containing 2)
- KCNJ2 (potassium inwardly rectifying channel subfamily J member 2)
- ABHD8 (abhydrolase domain containing 8)
- PEPD (peptidase D)
- ATP12A (ATPase H+/K+ transporting non-gastric alpha2 subunit)
- CCDC81 (coiled-coil domain containing 81)
- FBXL14 (F-box and leucine rich repeat protein 14)
- TMEM267 (transmembrane protein 267)
- CSMD2 (CUB and Sushi multiple domains 2)
- EVL (Enah/Vasp-like)
- SPRING1 (SREBF pathway regulator in golgi 1)
- PGAP4 (post-GPI attachment to proteins GalNAc transferase 4)
- STK4 (serine/threonine kinase 4)
- DPEP3 (dipeptidase 3)
- LY6E (lymphocyte antigen 6 family member E)
- BMP2K (BMP2 inducible kinase)
- TMOD1 (tropomodulin 1)
- MYH3 (myosin heavy chain 3)
- NUS1 (NUS1 dehydrodolichyl diphosphate synthase subunit)
- MTIF2 (mitochondrial translational initiation factor 2)
- SLC14A1 (solute carrier family 14 member 1 (Kidd blood group))
- CRIP2 (cysteine rich protein 2)
- C8orf88 (chromosome 8 open reading frame 88)
- SYNPO2L (synaptopodin 2 like)
- IGSF23 (immunoglobulin superfamily member 23)
- TEX11 (testis expressed 11)
- TNIK (TRAF2 and NCK interacting kinase)
- PM20D1 (peptidase M20 domain containing 1)
- USP47 (ubiquitin specific peptidase 47)
- GAL3ST3 (galactose-3-O-sulfotransferase 3)
- CSTPP1 (centriolar satellite-associated tubulin polyglutamylase complex regulator 1)
- BRF1 (BRF1 general transcription factor IIIB subunit)
- C1QTNF6 (C1q and TNF related 6)
- AIF1 (allograft inflammatory factor 1)
- HAPLN1 (hyaluronan and proteoglycan link protein 1)
- FYCO1 (FYVE and coiled-coil domain autophagy adaptor 1)
- MAGI3 (membrane associated guanylate kinase, WW and PDZ domain containing 3)
- CSTF2T (cleavage stimulation factor subunit 2 tau variant)
- RTTN (rotatin)
- SETD6 (SET domain containing 6, protein lysine methyltransferase)
- PER2 (period circadian regulator 2)
- PNPO (pyridoxamine 5'-phosphate oxidase)
- FNDC11 (fibronectin type III domain containing 11)
- NDUFAF8 (NADH:ubiquinone oxidoreductase complex assembly factor 8)
- UQCC5 (ubiquinol-cytochrome c reductase complex assembly factor 5)
- ARSK (arylsulfatase family member K)
- PTGR3 (prostaglandin reductase 3)
- KANK4 (KN motif and ankyrin repeat domains 4)
- FOXP2 (forkhead box P2)
- SLC5A12 (solute carrier family 5 member 12)
- MED13L (mediator complex subunit 13L)
- ADGRL1 (adhesion G protein-coupled receptor L1)
- ARMH4 (armadillo like helical domain containing 4)
- CRACD (capping protein inhibiting regulator of actin dynamics)
- DGKB (diacylglycerol kinase beta)
- SRBD1 (S1 RNA binding domain 1)
- FARSA (phenylalanyl-tRNA synthetase subunit alpha)
- CLDN1 (claudin 1)
- SAXO1 (stabilizer of axonemal microtubules 1)
- TMEM164 (transmembrane protein 164)
- RCBTB2 (RCC1 and BTB domain containing protein 2)
- TMSB4X (thymosin beta 4 X-linked)
- ZNF684 (zinc finger protein 684)
- AXIN1 (axin 1)
- MTG1 (mitochondrial ribosome associated GTPase 1)
- FUT8 (fucosyltransferase 8)
- FEM1B (fem-1 homolog B)
- CUX1 (cut like homeobox 1)
- ZNF211 (zinc finger protein 211)
